Gene list: Selinexor _NCI-H1573
Species: Homo sapiens
Database: Harmonizome dataset Tahoe Therapeutics Tahoe 100M Perturbation Atlas
Description: Selinexor perturbation in NCI-H1573 cell line (Tahoe Therapeutics)
Set type: drug perturbation
Association: gene-drug perturbation associations by differential expression of gene following drug perturbation
Measurement: gene expression by RNA-seq

Increased expression (100):
PCLO, PDE4D, CYP24A1, UPP1, SHANK2, CEMIP, GRAMD1B, SLTM, TBC1D22A, ITGA2, IMMP2L, XPO1, PIK3R3, PM20D1, PITPNC1, RNF150, LGALS12, RAD51B, AJAP1, EPAS1, SIPA1L1, NTSR1, THSD4, RAB27B, VPS13B,
CD163L1, MCTP1, CXCL3, PCCA, BABAM2, ZC3H12B, NFKB1, MAML3, NEDD4L, LANCL2, KCNMA1, CCNG2, DNAH14, CHMP1B, RASSF8, CCDC91, MREG, MAP7, SMAD3, NHS, ITGB1, SIPA1L2, MYH9, BASP1, ATG10,
RPSA2, MYOM1, TNFAIP3, FGF14, MPP2, YAP1, BMP6, TPST1, SHB, MYCBP2, ERN1, FAM169A, SPAG16, CUL4A, EXOC6B, MAP4K4, PRKG1, DPH6, MT1X, SAMD12, NGFR, FARS2, HSPA4L, SH3RF2, CDYL,
BBS9, LRRC8D, FOXJ3, TBCEL, LRBA, B3GNT5, ANK3, SDC1, SLC25A21, WDR70, FHIT, BARX2, BCAS3, NCKAP1, ITPR2, SLC25A26, CXCL1, TTC28, XPO6, SLC24A3, KIFC3, ATF7IP2, ANO10, CXCL8, WWOX

Decreased expression (100):
GAPDH ERO1A TMSB10 NDRG1 LMO7 HSP90B1 TPT1 PTMA ANXA2 S100A10 ASPH GPRC5A FTL HSPA5 TXNRD1 CD55 PKM CEACAM6 RPL35A EGR1 SEC31A RPS25 RPLP1 SEMA3C ACTG1
EIF1 TES RPS8 LOC112694756 EFNA5 CAV1 CEACAM5 ERRFI1 CST3 HDLBP PABPC1 P4HB SEMA4B ENO1 LAMB3 RPS3 MT2A RAB1A SEC61G RPL37A RPS24 ZMYND8 LRRFIP1 WASF2 RNF213
ATP1B1 CANX RPL31 PGK1 AHNAK RPL34 TMEM165 TMTC2 ASH1L ANKRD12 PPFIA1 YWHAZ LAMC2 STAT1 LDHA RPS6 MYOF SCEL BIRC3 PDIA3 KRT18 SPAG9 TJP1 AKR1C1 RPL11
B2M SEPTIN2 DDX17 IGFBP3 S100A6 RPS23 AGR2 DNAJC3 S100P P4HA1 RPL37 MYO1D EZR CAPZA2 CAMTA1 PARP14 ARIH1 FNDC3B BAIAP2L1 DSPP TRIM56 ZKSCAN1 KDM2A HLA-B BIRC6
